Gene list: L-Eflornithine (monohydrochloride)_HT-29
Species: Homo sapiens
Database: Harmonizome dataset Tahoe Therapeutics Tahoe 100M Perturbation Atlas
Description: L-Eflornithine (monohydrochloride) perturbation in HT-29 cell line (Tahoe Therapeutics)
Set type: drug perturbation
Association: gene-drug perturbation associations by differential expression of gene following drug perturbation
Measurement: gene expression by RNA-seq

Increased expression (100):
AHNAK, KRT8, NDRG1, SLC12A2, EZR, CYP3A5, SAMD12, CD55, ATP1B1, HNRNPA2B1, PTMA, ACTN4, PLOD2, ANXA2, FRY, DSCAM, TPT1, NECTIN2, FNDC3B, ASPH, HSPA5, PTK2, HSP90AB1, TRIO, PLAUR,
PGK1, CTNND1, TXNRD1, KRT18, VEGFA, ENO1, ITGB1, GMDS, MYH9, NAMPT, CCSER1, PRELID2, MCL1, EEF1A1, AGAP1, LDHA, KRT19, DIAPH2, DSPP, KLF3, LAMB3, HNRNPU, EPCAM, TM9SF3, MSN,
UBC, YAP1, FBXO32, RTN4, ITGA6, PKM, UBR5, SNTB1, ITPKC, GBE1, FAT1, ARHGAP26, CTTN, ANKRD11, SYNE2, OGA, ATXN1, APP, TRPS1, YWHAB, FOXO3, KRT20, TNFRSF10B, PARP4, GNGT1,
SET, SDC4, YWHAZ, MUC13, SLC2A1, JUP, CLTC, NAP1L1, HOXB3, B2M, TMEM45B, PPP1R15A, TM4SF1, UACA, NFKBIZ, ZFAND3, SBF2, ERRFI1, TBL1XR1, ACTG1, NAALADL2, NUCKS1, MGAT5, BBX, RAB1A

Decreased expression (100):
ST3GAL1, TJP1, FTL, NFAT5, TNFRSF21, SLC7A1, FTH1, SLC7A11, GAPDH, ROCK2, PGCKA1, IARS1, GAREM1, P4HB, RPS25, ANKRD17, SEC31A, RAB7A, SGMS2, MACC1, TRAM1, NTN4, NEDD4L, HKDC1, MYO1E,
RPL35A, UBE2B, SLC30A7, OCLN, ZNF207, B4GALNT3, B4GALT5, FOSB, AHCYL1, CNOT1, RPL19, SLC9D1, HIVEP2, ARHGAP42, RPS19, DNAJC3, RND3, RAB3IP, NUP98, MON2, ATF4, ASTN2, PPDPF, TMEM87A, FHL2,
MYC, TOX3, UBE3C, PHACTR4, RNF24, MBNL2, WNT2B, PRR5L, PAQR5, SMURF2, TTC17, ASNS, BAIAP2L1, FOXK1, RPL39, SEC24D, INO80, ARHGAP23, YARS1, PIBF1, SETX, SCFD2, HSD17B2, UGCG, FAM193A,
RPS6, SFSWAP, GLCCI1, UBA6, AGO2, LRRC58, KLF12, HIVEP1, FNBP4, LURAP1L, RPS23, MAGT1, SULF2, HM13, LOC112694756, SLC20A2, DDX18, PDLIM5, MAP3K20, OSBPL10, BCL2L1, NAB1, BLTP1, RPS5, CCT6A
